WASF1
Homo sapiens, Harmonizome dataset CM4AI KOLF21J CRISPRi Gene Perturbation Atlas

WAS protein family, member 1. The protein encoded by this gene, a member of the Wiskott-Aldrich syndrome protein (WASP)-family, plays a critical role downstream of Rac, a Rho-family small GTPase, in regulating the actin cytoskeleton required for membrane ruffling. It has been shown to associate with an actin nucleation core Arp2/3 complex while enhancing actin polymerization in vitro. Wiskott-Aldrich syndrome is a disease of the immune system, likely due to defects in regulation of actin cytoskeleton. Multiple alternatively spliced transcript variants encoding the same protein have been found for this gene. [provided by RefSeq, Jul 2008] (NCBI Entrez Gene Database, 8936)

Set type: gene perturbation
Association: gene-gene perturbation associations by differential expression of gene A following perturbation of gene B
Measurement: gene expression by RNA-seq

Increased expression (241):
CXCR2 FAM86B2 CRYBA1 SLITRK1 LRRC10B OR6A2 GIPR SLC16A6 CISH BCAS1 GDNF ADGRE3 TEX19 IZUMO4 LRRTM4 TXNDC8 MRLN CLIC5 HPX FAM209B FAM186B NME5 CD86 SULT6B1 SLC22A9
MZB1 LRRC26 SPACDR HLA-G LANCL3 CNR2 RHOJ YY2 ST6GALNAC1 EFCC1 DUSP9 SLC25A34 PNMA8B DCAF4L1 CFHR4 TEX13B PDYN NXPH3 ADGRE1 PRR29 UPK3A SELPLG PCDHB9 EVPL S100P
MYL7 HMX3 WNT8B CPB2 RGL1 OTUD6A MYOM2 TAS2R1 RSPH1 RSPO3 NFAM1 SIGLEC9 SPMIP11 SPACA5 ZNF560 DPEP2 SLC35G6 PTGS1 ADAMTSL4-AS2 TBC1D32 SLC2A5 CYP2C9 TMPRSS6 PAPOLB BDKRB2
RAB36 GRAP GPR37L1 PKD2L1 STX11 CLDN14 GNG5B LY6L IHO1 CABCOCO1 PLPP4 CALHM5 TRARG1 H3-5 ATP5F1B GCSAM C11orf21 NDUFV3 CCR6 CHRD CRLF2 MAP1LC3C OASL DDX43 DNMT3B
TBX22 SLC22A11 THPO C10orf67 ZIC4 NDP ACE2 BEST3 GDF6 CDK5R2 MYOG ATF7IP2 SLC45A2 GZMM TCP11L1 SLC22A7 HSD17B13 PCDHGA7 BAHCC1 COL17A1 PPP1R14C RGCC PDZRN4 TBX1 ABCB1
CRYBA4 ZC3H12D CBX8 SH2D4A UBQLNL KLHL1 KCNS1 BTNL9 AQP6 NANOGNB TDRD10 TPSB2 SLC6A13 NPHS2 ANKRD55 SCNN1D C11orf42 SERPINB8 PLA2G2C HPGDS LMX1A FKBP1C TRIML1 BHLHA15 GOLGA8T
DMRTB1 ERVV-2 MYH7B GDPD3 TNKS2 AFF3 CA5A DND1 CD27 IFI35 MOS CDH22 DCT BCL2A1 GP1BB PADI1 LRRC32 CD8B LCP1 SLC25A31 FGF16 PATE2 GH2 PRPF3 CYBB
POU3F2 ERP27 C9orf57 TBC1D26 NTSR1 ZNF366 ITGBL1 ARSH CST7 EMCN PODN CEBPE OXER1 EDN3 PRSS51 CNTF IFITM10 TSNAXIP1 FANK1 TFG SIX5 H2AC8 SACS CEPT1 CFAP58
AHSG TSKS POU3F4 CFAP74 ABCC2 METTL8 TRIM39 RNF144A MRAP REM2 ADSS2 PVALEF GNG8 PCDHGA8 RABL3 TMEM145 PABIR2 PDE2A HOMER3 DNAAF5 YTHDF1 C2orf42 TMEM260 ZNF431 ATG5
EFHD1 CLN6 KIF3C TMEM231 IFNGR2 SWAP70 MCOLN1 NETO1 ACAD10 EPHX1 CREB3L4 HYDIN KCNS3 UTP14A ROR1 ACVR1C

Decreased expression (104):
C6orf120, ZNF547, FBLN5, ELF3, PPP1R3C, C1QTNF12, C11orf86, CHGB, C2orf80, GSTM2, LOC124902436, SPON2, CHTF8, ABRA, AZU1, SLC28A1, GFRA1, TLCD2, UPB1, SCN2A, RAMACL, TENT5C, ELOC, DUSP8, DLC1,
OAF, ADGRG1, SUMO4, CATSPER2, PRRG2, CLDN5, RAET1E, SOX7, ADAMTS4, ZNF492, KCNJ11, AOC3, UFSP1, ITGB3, INHA, CHIC1, TP63, TEKT3, SLC31A2, ACSBG2, SNCAIP, ATIC, C5orf24, LPAR3, PHOSPHO1,
ADAM11, TMEM150B, LIPI, CHMP4B, UFSP2, ADD2, MAP1LC3B2, CNTNAP1, ZNF555, CHTF18, IRAK3, DIAPH2, TRNAU1AP, RNF157, MZT2A, COX7C, SCGB2B2, C8orf34, ZNF319, SLC48A1, CDH13, ZNF638, HENMT1, NEK5, STAT3,
CRB2, TXK, METTL13, ATAD3C, LAT, NR1D1, CISD1, ZNF718, GMEB1, CATSPERE, CLDN1, CHMP6, MERTK, PDP2, SPATA13, NEIL1, ATPAF2, PITRM1, FEZ2, MCF2, COL5A1, RAN, ZNF786, MRE11, KIAA0825,
CELF4, ZCCHC2, TBCCD1, BDH2
